# CREM KO MOUSE GSE29593 CREEDSID GENE 2559 UP

Organism: Mus musculus (genes given as human orthologs)
Source: ChEA3 benchmark signatures
Content: genes that go up after a single transcription factor is knocked out, knocked down or overexpressed (GEO study)

Genes (41):
ACMSD TIMP1 HGD LGR5 ENPP3 LY96 CHRNA7 CR2 FRMD3 NFE2L2 PFKFB1 GPM6A CWH43 MUC3A EPGN OCA2 MELK FAM47C KRT39 HNF1B ABCB11 ZC3H12C GRK3 MUC15 TMEM108
SRRM4 DSC1 TEK AKAP14 NPL KLRG1 CMAHP CD5 LIPF KCNH8 SV2B ASPRV1 ROS1 GNA15 SCN7A AWAT1
